# CA-48-CT20_0.1uM

Organism: Homo sapiens
Source: Harmonizome dataset NIBR DRUG-seq U2OS MoA Box Gene Expression Profiles
Set type: drug perturbation
Association: gene-drug perturbation associations by differential expression of gene following drug perturbation
Measurement: gene expression by RNA-seq

Dose=0.1uM (Novartis)

Increased expression (3):
CDC20, PPDPF, RPS11

Decreased expression (7):
MYO18A, MRPL13, EDEM1, TMEM9B, DSTYK, UBE2Q2, MAGEB2
